Organism: Mus musculus
Source: Enrichr library RNAseq Automatic GEO Signatures Mouse
Set type: genes differentially expressed between conditions of a GEO RNA-seq study

Up-regulated or higher (250):
AB124611, Acap1, Agpat2, AIM1, Anpep, Arhgap9, Armh1, Asb4, Atp5mc2, B2m, Batf2, Bcl3, Bst2, C1ra, C1s1, C3, Card11, Casp1, Casp12, Ccdc6, Ccl12, Ccl2, Ccl5, Ccr7, Ccrl2,
Cd200r4, Cd226, Cd274, Cd3e, Cd3g, Cd5, Cd52, Cd6, Cd72, Cd74, Cfap57, Chchd2l2, Clec7a, Cotl1, Cst7, Ctsc, Ctss, Ctsw, Cxcl10, Cxcl13, Cxcl16, Cxcl9, Cxcr3, Cxcr6, Cybb,
Cyp4v3, Dcxr, Dnajb13, Dnase1l3, Dtx3l, Erap1, Eva1b, Fam107b, Fcgr4, Fgl2, Gbp10, Gbp2, Gbp3, Gbp4, Gbp5, Gbp6, Gbp7, Gbp8, Gbp9, Gimap1, Gimap3, Gimap4, Gm12185, Gm12250, Gm12693,
Gm43302, Gm43802, Gm4459, Gm5617, Gpr132, Gpr65, Gpsm3, Gvin2, Gvin3, H2-Aa, H2-Ab1, H2-D1, H2-Eb1, H2-K1, H2-M2, H2-M3, H2-Oa, H2-Q4, H2-Q5, H2-Q6, H2-Q7, H2-T23, H2bc8, H4c8, Hcar2,
Hcst, Hpse, Ifi203, Ifi204, Ifi205, Ifi206, Ifi209, Ifi213, Ifi27, Ifi35, Ifi47, Ifih1, Ifit2, Ifit3, Ifit3b, Ifitm3, Igflr1, Igha, Ighg1, Ighv1-64, Ighv1-72, Ighv1-82, Ighv14-2, Ighv5-17, Ighv9-3,
Igkc, Igkv1-117, Igkv12-46, Igkv13-85, Igkv14-111, Igkv17-121, Igkv17-127, Igkv2-137, Igkv5-39, Igkv6-17, Igkv6-23, Igkv8-28, Igkv9-120, Iglc1, Iglc2, Iglc3, Igtp, Iigp1, Iigp1c, Il27ra, Il2rb, Il2rg, Il7r, Irf1, Irf2bp1,
Irgm1, Irgm2, Itgal, Itgb7, Jaml, Jchain, Kpna2-ps, Lamb2, Lax1, Lcp2, Lgals3, Lgals3bp, Lgals9, Lrp10, Ltb, Ly6i, Ly9, Lyz2, Mndal, Ms4a4b, Ms4a6b, Ms4a7, Nfatc1, Nfe2l2, Nfkb2,
Nkg7, Nlrc5, Nod1, Tec, Oasl2, P2ry10, Pabpc1, Parp10, Parp12, Parp14, Parp9, Pdlim4, Phf11b, Phf11d, Plac8, Podnl1, Pou2af1, Psmb8, Psmb9, Ptpn22, Ptprcap, Ptx4, Rab20, Rhbdf2, Rrad,
Rtp4, Samd9l, Cd36, Sdc1, Serpina3f, Serpina3g, Serping1, Slamf7, Slamf8, Slc12a7, Slc28a2, Slc39a4, Slc43a3, Slfn1, Slfn2, Socs1, Sp110, Sp140l2, Spn, Stat1, Tap1, Tap2, Tapbp, Tgm2, Tgtp1,
Tgtp2, Tmem154, Tnfrsf1b, Tnfsf10, Tor3a, Trac, Traf1, Traf3ip3, Tram2, Trbc1, Trim12c, Trim21, Trim30a, Trim30d, Trim34a, Trim47, Tuba1c, Uaca, Uba7, Usp27x, Vcam1, Vim, Was, Zbp1, Zc3hav1

Down-regulated or lower (250):
1110002E22Rik, 1810055G02Rik, 2210418O10Rik, Abca5, Abca6, Abca7, Abcb4, Abcb9, Abcc8, Abcd4, Abhd18, Acss2, Adam11, Adam1b, Adam22, Adam23, Ankrd27, Antxr1, Ark2n, Asap1, Atg4c, Atp6v0a1, Atxn7l1, C030005K15Rik, Cables2,
Cacna1a, Cacna2d1, Cacng2, Cavin4, Ccdc167, Ccdc7b, Ccna1, Cdc42ep5, Cdh10, Cdh24, Chrnb3, Clmp, Clstn2, Cntnap1, Col11a2, Col19a1, Cpeb1, Crlf1, Ahrr, D930048N14Rik, Dab1, Dcdc2c, Dclre1a, Dennd4a, Hrh2,
Dock9, Dusp15, Dusp16, Egfem1, Eif4g3, Eme2, Entrep2, Eny2, Epha10, Epm2aip1, Ermap, Errfi1, Evi5, Eya1, F8, Fah, Fam135a, Fam135b, Fam98a, Fanca, Far2, Fbxl2, Fgf11, Fmn1, Frmd5,
Frmpd4, Fsd1l, Fut9, Garnl3, Ggn, Ggt7, Gk5, Gm10293, Gm10775, Gm11225, Gm11407, Gm12033, Gm12537, Gm14150, Gm14253, Gm14296, Gm14326, Gm14667, Gm15429, Gm16588, GM17732, Gm18451, Gm18609, Gm19026, Gm19963,
Gm20637, Gm2308, Gm2445, Gm2539, Gm2673, Gm3002, Gm4134, GM43738, Gm44503, Gm44821, Gm44984, Gm45208, Gm4631, Gm4654, Gm4742, Gm4994, Gm527, Gm5403, Gm6206, Gm7420, Gm7638, Gm8010, Gm9742, Gpatch11, Gramd1b,
Gria3, Grin2c, Gucy1a2, Haus3, Hdx, Hecw1, Hif3a, Hip1, Hmbox1, Hopx, Hsd17b7, Htr2a, Ifnlr1, Ikbkg, Il1rapl1, Ipo11, Kcna2, Kcnb2, Kcnk4, Kctd16, Kif15, Kif5a, Kif5c, Kifc2, Klhdc7a,
Krt7, L3mbtl4, Ldlr, Lgr5, Lss, Magi1, Mars2, Marveld3, Mia2, Mkrn3, Mmp16, Moxd1, Mpp7, Mss51, Mturn, Myo19, Myo5c, Nav2, Nek1, Nrcam, Nrg1, Nrk, Nxnl1, Oca2, Or1ab2,
Osgepl1, Otog, Pcdha1, Pcdhga1, Pde4a, Pex5l, Pkd2l1, Plac9, Poln, Ppara, Ppip5k1, Psmb11, Ptchd4, Ptprs, Rabgap1l, Ralgapa1, Rbm41, Rcan2, Reps2, Sag, Rpgrip1l, Sc5d, Scai, Scn1a, Scn8a,
Sec14l2, Senp5, Serpina10, Slc16a5, Slc16a7, Slc1a1, Slc20a1, Slc23a4, Slc2a6, Slc35g1, Slc38a2, Slc43a2, Slc4a10, Slc6a8, Slco4c1, Spaar, Spr-ps1, Srcin1, Srpk2, Stard4, Strbp, Sult6b1, Synj1, Syt7, Tatdn2,
Tc2n, Tfr2, Tle2, Tll1, Tmc5, Tmem167, Tmem254, Tomt, Trabd2b, Trav9d-4, Trim43a, Trp53bp2, Tsacc, Ttn, Tuba3a, Tyms, Ulk3, Unc80, Vstm2b, Vwa7, Zfp30, Zfp91, Zfp940, Zfp964, Zranb2

Gene list: Tet1 Nucleus Accumbens Responses GSE76977 1
Study: GSE76977
